Organism: Homo sapiens
Source: Enrichr library LINCS L1000 Chem Pert Consensus Sigs
Set type: genes differentially expressed after treatment with a drug or compound
Resource: https://maayanlab.cloud/sigcom-lincs/#/Download

Up-regulated or higher (249):
A2M ACAT2 ADCY1 ADGRA3 AGTR1 AHSP ALB ALOX5AP ANPEP APMAP APOD APOH AQP3 AREG ARG2 ARNT2 ATP1B1 ATP2A2 AUTS2 AZGP1 BCAT1 BCHE BCL2A1 BGN BID
BIRC3 BTG3 C3 CA12 CA2 CALML3 CALML5 CAMK2N1 CCL19 CCL20 CCL5 CCNB2 CCR7 CD200 CD48 CD52 CD58 CD74 CDC25A CDC42EP3 CDKN1A CEACAM1 CLCA2 COASY COCH
COL15A1 COL1A1 COL6A2 CORO1C CPB1 CPE CRIP2 CSGALNACT1 CSRP2 CSTA CX3CL1 CXCL10 CXCL8 CXCL9 CYP1B1 CYTIP CYTL1 DCT DDIT4 DEGS1 DIAPH1 DLD DLK1 DPT DSP
DUSP4 DUSP6 EGR2 EGR3 ENG EREG ETF1 FABP4 FARP1 FASTKD5 FCER1A FDX1 FGB FHL1 FN1 FOXG1 FSCN1 FSD1 G0S2 GDF15 GEM GJA1 GLIPR1 GOLT1B GPR183
GRWD1 GSTM3 GUCY1A1 HBB HES1 HEY1 HGD HIC2 HLA-DQB2 HOMER1 HSPA4 ID1 IER3 IGSF3 IL27RA IL32 IL4R IL7R INAVA IPO13 ITGAM IVNS1ABP JAG1 JCHAIN JMJD6
KLF10 KPNA2 KRT14 KRT17 KRT23 KRT5 LAMB1 LAMP5 LMNB1 LSP1 LTB LTF LY6E LYZ MARCKSL1 MAT2A MEIS2 METTL9 MGP MMP7 MMP9 MYBL1 NELL2 NETO2 NFKBIA
NKX3-1 NPTX2 NR4A2 NTRK2 NXT1 ODC1 ORM1 PAK1IP1 PARP2 PCOLCE PCP4 PDGFC PDLIM3 PFDN2 PFN2 PHLDA1 PHLDA2 PIP PLAT PLCB1 PLEK PLOD2 POSTN PPIB PPP1R1A
PRAME PRNP PRPF4 PRR7 PSMD12 PTDSS1 PTGS2 PUF60 RGS2 RGS4 RNF11 RNF125 RNF144A RRM2 RRS1 RTN1 S100A12 S100A7 S100A8 S100A9 SCGB1D2 SCGB2A1 SCGB2A2 SDC2 SEC62
SERPINA1 SERPINB2 SESN1 SFRP1 SGK1 SH2B3 SHB SLC2A3 SLC6A8 SNAI2 SOCS1 SOX9 SPHK1 SPP1 SRGN TACSTD2 TATDN2 TCN1 TFF1 TFPI2 TGFB1 TGFBI TIAM1 TIGAR TIMM9
TIPARP TM4SF1 TMEM123 TMEM158 TMEM45A TMX4 TNC TNFAIP3 TOB1 TP63 TPSAB1 TPSB2 TRIB1 TUBB6 TYROBP UAP1 USP7 VEGFA WTAP XCL1 ZFP36L1 ZFP36L2 ZNF395 ZNF512B

Down-regulated or lower (247):
P4HTM PAK1 MT1E GADD45B LIAS NR1H3 TESMIN VAMP4 SQSTM1 KIF1A AMDHD2 CYB5R1 PPP2R2B SHOC2 TFPI RARRES2 BIK CAPN3 HSPA2 MUC2 GATA6 MAF SH3GLB2 BAG1 ABCA8
ABLIM1 IRS2 MTCL1 RXYLT1 VWA8 WEE1 PELI2 CLU PEX12 EFHD1 MT1H DENND2D ADIRF ASF1B MYO6 TAF10 PPP1R15A P2RX4 NUPR1 TRPV1 PDZD2 GATAD1 TRPM4 AVIL BLM
AOPEP ZKSCAN1 RTL8C RETREG1 NME5 IFITM1 HEPH ICA1 OSBPL1A MAP2K2 UBE2H TSPAN12 OAS1 CLDN7 CAV2 DRC9 PIGG AHCYL2 OARD1 MRPS16 ACSS3 MSRB2 HNMT LACTB2 RAB31
HOOK2 GAA DALRD3 RALBP1 PMP2 IFITM2 RUBCNL MRPS31 OLFML2A GSTK1 MT1HL1 GAS6 HMGCL IFIT1 SFRP4 SLC2A5 CALCA SCD PLPBP TMEM255A GSTZ1 CEP63 NPC2 TMCO6 IFITM3
F8 IFI27 TMEM100 ZSCAN18 SSBP2 CACNA1A PTGES SPINK4 RRAGD GULP1 CLDN15 USP6NL RAB11FIP1 COL11A1 FUT8 PLCE1 TSPAN5 PLAAT4 SLC2A10 KRT19 IL18 PHYH TMEM176B SERPING1 SPATA7
STXBP1 R3HDM2 VPS41 MSLN OPTN RABAC1 SMPDL3A TMEM140 ANKRD10 ACTB ME1 AHNAK2 IFIT2 GPX1 RAB5A TOM1L1 PTER PNOC PILRB NR1D2 HAUS4 OXA1L SERPINB1 NDUFS7 SLC1A3
CDK5RAP3 VWA5A FMO4 TMEM260 LETMD1 CHL1 WASHC4 RRAS NYNRIN ASPA NIPSNAP1 WASHC3 DNAJB2 EFEMP1 MME MRPS33 ABCA1 CLDN10 DST SIRT3 PHF11 HSD17B8 SLF2 SPATS2L KRCC1
MT1M EFNB2 MYO5C TMEM126B OXTR PSG5 PLCG2 POT1 GSTA4 ALDH3B1 TRIP6 CLCA1 CEMIP OXLD1 PFKM NMT1 ATP10B DNAJC6 MTUS1 LYST PLAC8 RBKS ABHD11 HDAC6 IFI6
C1QTNF3 ST6GALNAC2 SYBU ZNF177 COMMD4 UST ASS1 HTATIP2 NDRG4 PTPRD ERLIN2 PGLS ORAI3 PIGP ABHD4 LZTFL1 F3 SLC37A4 PLAAT3 BCAS1 CPS1 RARRES1 BEX3 IFIT3 DNASE2
EXOC1 AQP4 NDUFAF3 NMRK1 HMOX1 MYLK ALDH1A3 DET1 DEPP1 NEBL SPINT2 EPB41L3 FOXO1 CD55 TPD52 PAN2 ECM2 KLHL24 GALNT12 EIF5 TCEAL9 CD81

Set: BX-912
